Organism: Homo sapiens
Source: Enrichr library LINCS L1000 Chem Pert
Set type: genes differentially expressed after treatment with a drug or compound
Resource: https://clue.io/

Up-regulated or higher (40):
- LYRM1 (LYR motif containing 1)
- AJAP1 (adherens junctions associated protein 1)
- OXCT1 (3-oxoacid CoA-transferase 1)
- AMZ2 (archaelysin family metallopeptidase 2)
- ANKRD27 (ankyrin repeat domain 27)
- CD40 (CD40 molecule)
- PKP3 (plakophilin 3)
- BNC2 (basonuclin zinc finger protein 2)
- ASF1A (anti-silencing function 1A histone chaperone)
- ABCA1 (ATP binding cassette subfamily A member 1)
- P4HA2 (prolyl 4-hydroxylase subunit alpha 2)
- RPAP1 (RNA polymerase II associated protein 1)
- ATP8B2 (ATPase phospholipid transporting 8B2)
- ERGIC3 (ERGIC and golgi 3)
- CLN3 (CLN3 lysosomal/endosomal transmembrane protein, battenin)
- SYNGR3 (synaptogyrin 3)
- CDHR1 (cadherin related family member 1)
- ABAT (4-aminobutyrate aminotransferase)
- CASKIN2 (CASK interacting protein 2)
- POLD4 (DNA polymerase delta 4, accessory subunit)
- STAT5B (signal transducer and activator of transcription 5B)
- DIAPH1 (diaphanous related formin 1)
- AMIGO2 (adhesion molecule with Ig like domain 2)
- EP300 (EP300 lysine acetyltransferase)
- PTK2B (protein tyrosine kinase 2 beta)
- PDIA5 (protein disulfide isomerase family A member 5)
- CANT1 (calcium activated nucleotidase 1)
- MYLK (myosin light chain kinase)
- CEP97 (centrosomal protein 97)
- ITGA2 (integrin subunit alpha 2)
- ALDOB (aldolase, fructose-bisphosphate B)
- CD81 (CD81 molecule)
- EI24 (EI24 autophagy associated transmembrane protein)
- ABR (ABR activator of RhoGEF and GTPase)
- TMEM258 (transmembrane protein 258)
- ADCY9 (adenylate cyclase 9)
- GNG5 (G protein subunit gamma 5)
- ANKRD12 (ankyrin repeat domain 12)
- CDH15 (cadherin 15)
- MBNL2 (muscleblind like splicing regulator 2)

Down-regulated or lower (20):
ABCA4, MAN2B1, DPF2, SPTAN1, IGFBP1, HSPA1A, GART, FEZ2, NPEPL1, REEP4, CD4, DPT, BMP10, ARHGAP22, CPN2, PRKACA, ARHGAP19, ATXN2L, ASPH, PKLR

Gene list: CPC008 VCAP 24H-ncgc00182388-01-10.0
